Organism: Homo sapiens
Source: Enrichr library LINCS L1000 Chem Pert
Set type: genes differentially expressed after treatment with a drug or compound
Resource: https://clue.io/

Up-regulated or higher (15):
FER, CLINT1, AMDHD2, AKAP13, HEMK1, BNC2, BFAR, DHRS2, ASCC3, ENOX2, DKC1, FDFT1, ADCK2, DENND5B, P2RY2

Down-regulated or lower (36):
- REEP4 (receptor accessory protein 4)
- PIGF (phosphatidylinositol glycan anchor biosynthesis class F)
- RPA1 (replication protein A1)
- NBR1 (NBR1 autophagy cargo receptor)
- CHAC1 (ChaC glutathione specific gamma-glutamylcyclotransferase 1)
- DPF2 (double PHD fingers 2)
- ECEL1 (endothelin converting enzyme like 1)
- EIF2B3 (eukaryotic translation initiation factor 2B subunit gamma)
- MTMR7 (myotubularin related protein 7)
- ARHGAP26 (Rho GTPase activating protein 26)
- LILRB3 (leukocyte immunoglobulin like receptor B3)
- CLEC16A (C-type lectin domain containing 16A)
- TMEM230 (transmembrane protein 230)
- MAP2K2 (mitogen-activated protein kinase kinase 2)
- MT1G (metallothionein 1G)
- WSB2 (WD repeat and SOCS box containing 2)
- PIN1P1 (peptidylprolyl cis/trans isomerase, NIMA-interacting 1 pseudogene 1)
- DSN1 (DSN1 component of MIS12 kinetochore complex)
- CNOT8 (CCR4-NOT transcription complex subunit 8)
- ADARB1 (adenosine deaminase RNA specific B1)
- NCR3 (natural cytotoxicity triggering receptor 3)
- RREB1 (ras responsive element binding protein 1)
- CLCNKB (chloride voltage-gated channel Kb)
- WNT7A (Wnt family member 7A)
- NPEPL1 (aminopeptidase like 1)
- IGFBP1 (insulin like growth factor binding protein 1)
- ASS1 (argininosuccinate synthase 1)
- KDM4B (lysine demethylase 4B)
- RNPS1 (RNA binding protein with serine rich domain 1)
- IFI44L (interferon induced protein 44 like)
- CEP72 (centrosomal protein 72)
- MEIS3P1 (Meis homeobox 3 pseudogene 1)
- PGRMC1 (progesterone receptor membrane component 1)
- ST8SIA3 (ST8 alpha-N-acetyl-neuraminide alpha-2,8-sialyltransferase 3)
- CDK10 (cyclin dependent kinase 10)
- CCL18 (C-C motif chemokine ligand 18)

Gene list: CPC005 PC3 6H-indirubin-10.0
